Organism: Homo sapiens
Source: Harmonizome dataset LINCS L1000 CMAP CRISPR Knockout Consensus Signatures
Set type: gene perturbation
Association: gene-gene associations by differential expression of gene A following perturbation of gene B
Measurement: gene expression by L1000 assay

Increased expression (250):
CHP1, STK10, ALDH1A1, EIF5A, AKAP12, EEF1D, PSAP, PUF60, LGALS4, CA2, MEF2C, SERPINB9, POU2AF1, TFF1, RARRES1, PCDH9, ADH1C, GANAB, IGFBP2, CHRDL1, GPX2, EIF2S3, GRB14, MME, GABRP,
PRR7, MTUS1, NEAT1, HSPB1, HPGD, STEAP1, SLC1A1, MSMB, CCN2, RAD23B, KLF6, FADS3, HELLS, CYP2C18, CRYBG1, TPD52, CD81, AHNAK, IMPDH2, PACSIN2, SRPX, ALCAM, TNFRSF17, PELI1, LTBP2,
PROM1, TSPAN8, MGLL, CLDN7, CXCL5, CD200, KLF4, FBL, SERPINB4, EZR, CMAHP, MYBL2, SYNM, HMGA1, PFKFB3, EGR3, MB, ARHGAP32, CPT1A, CD36, F12, YBX3, APOD, PTPRZ1, CA12,
MYL2, SPTBN1, POLDIP2, FBXW7, TNNC1, TPM2, SORBS1, UGT2B4, SERPINB3, AKR1B10, TBC1D4, CLIP2, KLHL41, GREM1, HSD17B2, ITGA6, ADH1B, PYGB, MYO5C, TFAP2C, MLPH, MKI67, ALDH1A3, TMED9, PLCG2,
ETNK1, GAS1, ABCA8, ELF1, EHHADH, SLC26A3, PCCA, MYB, BLNK, MPHOSPH8, PTGES, RAB21, EIF3K, RUNX3, TMC5, DES, GCNT3, SMARCD2, ADGRG2, ITGB3, ANO1, CTBP2, PRMT1, AEBP1, CAB39,
LAT2, IRS2, SLC43A3, CDH17, TUBB2A, MYBPC1, ELF3, KLK10, C9, VPS51, GLDC, DEPP1, TRPM4, CIAO3, EEF1A2, FOXO1, CEACAM7, FOXG1, ZNF589, MUC4, EIF4B, MUC5B, GPR137B, BAALC, WIF1,
PCNA, UGT2B17, HIGD2A, EDNRB, SH2B2, ZHX2, TFF3, CFH, GSR, NUCLEOLIN, RUBCNL, ZW10, WDR13, CARMIL1, TM4SF4, CCDC47, TMEM259, DNAJC7, VNN1, TCN1, BAG3, MYH2, IL1R2, BSG, IER5,
ELK3, UBAP2, ACTA1, TPBG, FTH1, PDK4, U2AF1, ARL14, CEACAM5, CD27, RFC2, DUSP1, INSR, RBM39, CNR1, ADAMTS5, SDC4, LMNB1, AKR1C4, NOP53, DLST, AZIN1, PCMTD2, UBE2S, POPDC3,
CTSD, PDIA3, FKBP2, BCHE, UGT2B15, HEATR1, ZMAT3, NLGN4X, SMPDL3A, PRPF19, HGD, TSPYL5, ADIRF, LGALS13, TMPRSS2, COQ8A, RPS9, MUC2, NFE2L3, SLC4A4, EPRS1, YTHDF1, CYFIP1, MYOZ2, CSRP3,
TFRC, FXYD3, SRSF5, RMND5A, MIPEP, ZC3H13, MYL1, MIA, SLC67A1, CCL20, PRKCSH, DDR2, ZNF706, MICAL3, MCL1, MKNK2, SERPINF1, TNNC2, KDSR, PLPP2, KCNN4, CLCA4, MVP, EEF2, EIF3L

Decreased expression (247):
SNAP25, COL4A5, GSTM3, TM4SF1, PRDX2, CADM1, PIN1, KRT17, S100A2, PEG10, PSMD10, PDGFC, SNAI2, CHGB, SERPINI1, CHKB, GNAS, MAP7, FST, RPA3, SMYD3, EEF1E1, NQO2, GRIA2, ALOX5AP,
ITM2A, ABHD4, GPR65, NIBAN1, ADM, BCAT2, TGFBI, LEF1, RHOB, CPB1, EVI2A, TXNDC9, LPAR1, CST7, TACSTD2, CPE, KLF5, ABAT, CNPY3, SMARCA1, PHACTR2, ITGAE, MNDA, SERPINA1, CHMP6,
LIMCH1, PPP1R13B, CTNNAL1, GCA, CTSZ, FOLR1, AGT, CALR, SCG5, TYROBP, KCNS3, MEA1, STC2, EPHA4, MICAL2, SMYD2, RHOBTB3, TENT5A, KRT18, TMEM126B, FZD2, SLPI, FOXF2, CITED2, PDCD10,
PARP8, DLK1, ALG8, COMMD8, GLIPR1, IFIT1, SERPINB8, CXCL10, SLC25A13, GNG10, TGFBR3, SPOCK2, LDOC1, LRRC17, PTPRN2, RAB32, MTMR2, DHRS2, CEP70, KCNK3, PSRC1, CAMK1, ASNS, GALNT1, CD3D,
AAMDC, TCEAL1, AQP3, LRRN3, NEFM, NME5, APOA2, CARTPT, KLHL21, COX7A2, IL2RB, OLFM1, CD9, CDKN1C, ELN, DNAJC12, HK2, ANXA3, TBX3, SLCO3A1, S100A11, CDH6, TPSAB1, NFU1, AHSG,
CACNA2D2, NPTX1, POLR2D, ENC1, DYNLL1, GSTO1, SNX10, ACOT13, PGBD5, PCP4, FGL2, FGFR3, ITGB3BP, KCTD14, RAP1GDS1, XCL1, THAP11, APOA1, PHIP, COL4A6, DDIT3, MXRA7, CPVL, CXCL14, ELL2,
IL7R, RPL26L1, TMEM267, KRT7, ZNF189, VBP1, TRIB3, ST6GALNAC5, SELENOP, CRY1, BEX1, KIF5B, CLEC5A, NME4, ALOX5, LRP8, TMEM106C, GALNT11, ANKMY2, COMMD10, RIT1, SOCS5, CASP1, CYP1A1, CNTNAP2,
GNG11, KCNAB2, GRAMD1B, HTRA1, KLHL23, HOPX, PLPP3, ADK, LYZ, COX7B, FLRT3, SYNJ1, PLAT, LGALS3, AZI2, OLR1, NSL1, SORD, UFD1, IFI44L, RBX1, ARHGDIB, REEP1, DYNC1I1, MAST4,
RGS4, ROGDI, PFDN4, PAIP1, CETN2, ADARB1, SRGN, TIMM8B, SEPTIN10, PJA1, S100A6, AGAP1, PEG3, RCAN2, WT1, NDFIP1, GFOD3P, FAM216A, NELL1, ARMC8, PFN2, PUDP, COXFA4, ID4, KCNJ16,
LYPD1, ADD1, MBIP, CD96, PKM, SERPINA6, GPR20, FUT8, GPC3, HIGD1A, SLC16A6, ARMCX2, TBX2, CXCL11, CLNS1A, NDUFB6, ADGRF5, GTF2H5, APOBEC3G, MAPKAPK5, KCNE4, RAB5B

Gene list: CLCN2
chloride channel, voltage-sensitive 2. This gene encodes a voltage-gated chloride channel. The encoded protein is a transmembrane protein that maintains chloride ion homeostasis in various cells. Defects in this gene may be a cause of certain epilepsies. Four transcript variants encoding different isoforms have been found for this gene. [provided by RefSeq, Mar 2012] (NCBI Entrez Gene Database, 1181)
Link: https://ncbi.nlm.nih.gov/gene/1181
